Organism: Homo sapiens
Source: Harmonizome dataset LINCS L1000 CMAP CRISPR Knockout Consensus Signatures
Set type: gene perturbation
Association: gene-gene associations by differential expression of gene A following perturbation of gene B
Measurement: gene expression by L1000 assay

Increased expression (249):
RPS4Y1, EIF1AY, KDM5D, MRPS16, PUF60, MAGEA3, TYRP1, BCHE, NEFH, AKR7A2, SYNGR3, AURKB, GLOD4, IGFBP2, DDX3Y, IMPA2, SRGN, OLFM1, DDX11, RNASEH2A, DNMT3A, PLP1, SAMSN1, EEF1A2, MDK,
NTS, COL3A1, SLC6A8, COL1A2, DCXR, FADS1, COLEC12, CLCA1, SST, PLGRKT, HMGB3, DLGAP5, PRKD1, ANXA6, SPON2, PCK1, USP9Y, FANCG, BIRC5, HPGD, SLC25A11, TEAD4, UGT2B17, IMPDH2, NCAPD3,
NSG1, DOK5, REG1B, MCM5, COL6A1, SNCA, GINS1, MMP12, PCGF2, PRKCA, BNC2, TMSB15A, TMEM106C, TST, PAFAH1B3, STEAP1, CCNF, EIF4EBP1, FABP1, B3GNT1, CPS1, CDC20, MME, PIR, PSRC1,
CBS, DHRS11, SMCO4, HEPH, KCNE4, HERC5, MAGEA12, CBR3, POGLUT2, DCHS1, TFF3, CAD, IL15, LGALS13, SEMA4C, HMBS, ABCC4, CHEK2, KCNN2, AHNAK2, HSD11B1, GPR183, JADE2, FCGBP, NEIL3,
SERPINB6, ARHGEF12, PRKDC, ENO2, SLC4A4, SI, DEFA5, FZD10, HMMR, OIP5, LAGE3, TWIST1, TBC1D16, SLC22A4, TPM2, SUB1, VCAM1, PIMREG, FXYD6, TFF1, DPYD, NDN, FOXM1, KIF4A, PBX1,
ACAT2, TMEM14A, IFRD2, MMRN1, ACOT7, TNNT1, SCG5, RHOF, GRAMD1C, DTYMK, KRT20, STOML2, TCIM, LSM4, CCNB2, SLC26A3, STON1, QKI, HPF1, SLC7A11, TRAPPC4, MMP3, PRPF4, PLAT, ECI2,
ELOVL6, SPC25, LACTB2, CDKN3, DFFA, BMX, DZIP1, SLC16A5, AKR7A3, LIG1, UQCRC1, KIF15, TRIM36, RPS5, HADHA, NRIP3, VPS72, C8orf33, RAPSN, NES, ALDOC, SETMAR, SMARCD3, AGA, SNX17,
PSAT1, ZNF226, DPAGT1, GSTA4, RUVBL1, KRT1, XPO7, IFT27, LMNB1, PCK2, SACS, TPX2, ASH2L, PROS1, APOBEC3B, SLC37A4, HMG20B, KIAA0232, C9, ANO10, PXMP2, POLE2, PMVK, CD320, FCGRT,
EDNRB, XK, PMEL, EPHB2, MCM2, CDC7, GAS2, FKBP1B, S100B, SH2B3, RPS6KA2, GSTT1, HYOU1, ELP5, TMPRSS4, SULT1B1, CAND2, CALCA, THYN1, RNASE6, DDHD2, PLEK, MLANA, RPA3, SLC30A9,
PRAME, L1TD1, CD300A, G6PC3, DCPS, ANPEP, PDLIM5, IFITM2, LEPR, NNMT, MMP2, FABP6, TTTY15, DDIT4, APLP1, REG3A, ASF1B, MUC2, CDCA4, IQGAP2, APPL1, HOXB7, FCGR3B, CCN4

Decreased expression (248):
XIC, TACSTD2, KRT17, C3, NFATC3, HSPA1A, DKK1, GABRP, CEACAM6, PERP, LTF, GAPDH, KRT14, KRT5, EPCAM, ADM, SLPI, KRT15, PTK2, SOX9, GNAS, PPL, APOD, TNFSF10, PLK2,
GPRC5A, KRT23, SORBS2, MAP7, MET, CRYAB, JAG1, SERPINB2, TIMP3, TPD52L1, AZGP1, KANK1, SLC6A14, POLR2D, CCNA2, ABAT, STK26, ANXA1, FNDC3B, CXCL14, SFRP1, POLG2, MMP7, ZDHHC6, CSTA,
PLIN2, ARHGEF3, S100A8, TRIM22, TGFBR2, CCN2, TENT5A, PRG2, TM4SF1, MYO1B, RGCC, KLF4, CFB, TGFA, CLDN4, PLAAT3, PEG10, SWAP70, TPSAB1, INHBA, CRK, SCGB2A2, MYOF, SAT1, KRT6B,
SMURF2, PDGFC, GSN, KRT7, KRT6A, EPAS1, PXDC1, SGK1, PHACTR2, SCPEP1, MGP, OSBPL10, ORM1, HSPB8, S100A9, EPS8, ZNF91, SEC62, DNAJA3, CITED2, CADM1, TNFRSF12A, IL6ST, SERPINA5, GALNT3,
SERPINA1, DYNLL1, CALD1, GADD45A, S100A10, CEACAM1, SMPDL3A, ENC1, CRISP3, ITGA6, CYP1B1, H2BC5, RND3, ARMCX3, TM9SF3, MIR22HG, HDAC9, SERPINB5, BTG2, IKBKE, HTRA1, H1-2, PRNP, SFRP4, TFPI2,
F3, SH3YL1, RTN4, GEM, S100A2, RNF128, IPO13, DUSP10, IFI27, EMP1, SERPINB7, NDRG2, LCN2, IRAG2, SERINC1, IL6, ADCY9, TCN1, KRT19, PALLD, HK2, AQP3, AKR1C2, CCNG2, CDKN1A,
UPK1B, PTHLH, PTK2B, PLAAT4, ARHGAP29, EIF2AK3, KRT81, IPO7, ABLIM1, LYN, GADD45B, WEE1, ADD3, CD55, BPI, ITGB6, AKR1C1, ZDHHC11, MBD2, PPP1R15A, FN1, SPRR1B, H2AC6, EDN1, DLX5,
COL15A1, IGFBP5, SCGB1D2, SOX4, DIPK1A, AMOTL2, IFI44L, RBPMS, ELF5, CLEC2B, TSC22D2, DSP, TGFBI, CDS1, NPTN, RRAGC, ADAM10, ANXA4, CES1, AKR1C3, ZNF277, ADIRF, KLHL24, BAZ2B, CLDN1,
ZBTB35, TSPAN1, STK38, TJP2, CASP10, LGALS3, ADH1B, CLEC3B, SPATS2L, PAM, H2BC9, CP, OAT, CXCL1, ACSL1, CD58, METAP2, NCK1, PRR4, CLCA2, MVP, CHKA, P2RX5, CD79B, PPA1,
LPAR6, CXADR, PMAIP1, CHPT1, SIRPA, VAMP8, AKAP1, IGHMBP2, TMED5, CYP1A1, INAVA, ESRP2, ALDH1A3, OFD1, MMP14, MX1, DUSP1, GPR87, DGKA, CMAHP, ZNF281, HMBOX1, TRIM29

Gene list: SLC22A18AS
solute carrier family 22 (organic cation transporter), member 18 antisense.  (NCBI Entrez Gene Database, 5003)
Link: https://ncbi.nlm.nih.gov/gene/5003
